# CRCGN015_HEPG2_48H:F03

Organism: Homo sapiens
Source: Harmonizome dataset Carcinogenome Chemical Perturbation Carcinogenicity Signatures
Set type: small molecule perturbation
Association: gene-small molecule perturbation associations by differential expression of gene following small molecule perturbation
Measurement: gene expression by L1000 assay

diethylstilbestrol 11.16 um perturbation at 48 h in HEPG2 (Carcinogenome)

Increased expression (17):
- IL4R (interleukin 4 receptor)
- SNAP25 (synaptosome associated protein 25)
- MINDY1 (MINDY lysine 48 deubiquitinase 1)
- SCRN1 (secernin 1)
- BLTP2 (bridge-like lipid transfer protein family member 2)
- CLNS1A (chloride nucleotide-sensitive channel 1A)
- ARRB1 (arrestin beta 1)
- CRELD2 (CRELD disulfide isomerase 2)
- ATL2 (atlastin GTPase 2)
- TBPL1 (TATA-box binding protein like 1)
- SDF2L1 (stromal cell derived factor 2 like 1)
- LRPAP1 (LDL receptor related protein associated protein 1)
- CCND1 (cyclin D1)
- FADD (Fas associated via death domain)
- PHF20L1 (PHD finger protein 20 like 1)
- ALG8 (ALG8 alpha-1,3-glucosyltransferase)
- ENO2 (enolase 2)

Decreased expression (14):
- LAP3 (leucine aminopeptidase 3)
- DIPK1A (divergent protein kinase domain 1A)
- RPIA (ribose 5-phosphate isomerase A)
- WASHC4 (WASH complex subunit 4)
- MCUR1 (mitochondrial calcium uniporter regulator 1)
- S100P (S100 calcium binding protein P)
- FBXO21 (F-box protein 21)
- PLBD1 (phospholipase B domain containing 1)
- DNAJC15 (DnaJ heat shock protein family (Hsp40) member C15)
- C1QB (complement C1q B chain)
- MT1X (metallothionein 1X)
- CHIC2 (cysteine rich hydrophobic domain 2)
- MAPK13 (mitogen-activated protein kinase 13)
- GABARAP (GABA type A receptor-associated protein)
